Organism: Homo sapiens
Source: Harmonizome dataset CM4AI KOLF21J CRISPRi Gene Perturbation Atlas
Set type: gene perturbation
Association: gene-gene perturbation associations by differential expression of gene A following perturbation of gene B
Measurement: gene expression by RNA-seq

Increased expression (260):
PNCK P2RY8 HCN4 GLT6D1 HES3 NACA2 SCRT2 KCNE4 LOC124906892 NPIPB7 PDE7B TDRD1 SPINT4 OLAH C1QL2 PON3 FPR1 GSTT2B EOMES SMIM43 ZNF541 CD226 MEIG1 GARIN2 AQP4
GPR78 CFP DDX53 DNAAF6 C22orf31 ADGRE3 TMEM151A MYOM3 PDZD11 ROBO4 RIMBP2 NCF1 PGBDF NPAP1 CACNG1 MILR1 OLIG1 S100A1 FAM216B ASGR2 THSD1 THEMIS PRR29 FAM9C FAM9B
TPRX1 NRSN1 ABRA MMP26 OR5V1 ARSF TRIM74 CXCL2 PTGER1 LRRC10B LCN15 GLRA3 DLX4 SOWAHB S100A2 DBH CARD10 TEX101 OR6F1 MUSTN1 ABCC11 ABCC12 TRIM31 PIRT GRAP
OR52E5 LY6H ZNF705A CEACAM8 SPEM1 YIPF7 LOC124900192 ZC3H11C SPAAR CFAP206 MARCHF10 TOMT TMEM271 GGTA1 GNGT2 DDC KL ALG10B SLC35D3 CAPN14 IL12RB1 HHEX SIX2 SLC6A19 CD96
RASL10A OR11H4 PARP3 PTPRC VSX2 CD48 RBM44 SASH3 BARX2 S100B MYOC MYH15 MYH13 FCER2 FCGR2B GOLGA6L4 SLC6A3 ZC3H11B FNDC8 TRIM55 KCTD21 FAM209B PCDHGA3 SHISA4 P2RY13
CCDC185 MUC15 VWA3A MYLK2 TCP11X2 CDH10 ERICH3 HUS1B OR56A3 HSD17B13 RETNLB CXCR5 ANKRD60 C2orf66 WFDC9 MS4A8 IL11 CHI3L2 BCL2L15 CTRB1 CSDC2 QRFP DCT GPR150 TM4SF19
CCNA1 LMX1B GPR61 B4GALNT1 GFRAL PPP1R14D KLK11 COL6A5 ZFP92 PTPN22 AICDA TG TF ANKRD55 ITGAL CCDC154 CPO PTCRA APOL6 POTEA POTEI CARNS1 EPO NUTM2F ERP27
CARD6 ECM1 TBC1D21 DES SLC51B OR9Q1 KCNK15 TGM1 CMTM5 SLCO1C1 LYZL1 TSKS MBOAT4 HGFAC HS3ST6 PAG1 SMIM22 FZD1 MTNR1A MERTK PSME1 WDR88 MAEA FHL2 RAB15
STPG2 F2RL2 RSPO4 ZNF594 PTPRA TSG101 CEPT1 SOCS1 FLOT1 VPS13A ATN1 NAV3 CSNK1G2 ALKBH5 ALPK3 ERAS WHRN SYNGAP1 SDC4 MTHFR THOC5 FRMD6 SLC6A12 SBSPON DIABLO
DLEC1 ELP5 ARMC12 NSG2 GDPD5 ZFTRAF1 NDUFA10 GPC5 LIN52 KIF3A MS4A12 IGSF22 GALNT7 NRG1 LGMN IGFBP6 SLC2A8 JDP2 SART3 DOCK8 EDIL3 CC2D1B NHSL1 SLC7A10 TRAM1L1
PMS1 INMT PIK3R4 ITGB5 CLIC6 MRPL12 FOS FZD2 BOK MRPS7

Decreased expression (121):
- ITGB4 (integrin subunit beta 4)
- RCAN1 (regulator of calcineurin 1)
- FAM186B (family with sequence similarity 186 member B)
- DNAJB13 (DnaJ heat shock protein family (Hsp40) member B13)
- LILRB3 (leukocyte immunoglobulin like receptor B3)
- C6orf163 (chromosome 6 open reading frame 163)
- KANK4 (KN motif and ankyrin repeat domains 4)
- OR2A5 (olfactory receptor family 2 subfamily A member 5)
- POTEJ (POTE ankyrin domain family member J)
- P2RY6 (pyrimidinergic receptor P2Y6)
- ARSA (arylsulfatase A)
- STKLD1 (serine/threonine kinase like domain containing 1)
- RAPSN (receptor associated protein of the synapse)
- DRP2 (dystrophin related protein 2)
- OXCT2 (3-oxoacid CoA-transferase 2)
- PRSS36 (serine protease 36)
- PHYHIPL (phytanoyl-CoA 2-hydroxylase interacting protein like)
- CAPS (calcyphosine)
- SLC16A8 (solute carrier family 16 member 8)
- C8orf48 (chromosome 8 open reading frame 48)
- OPN1SW (opsin 1, short wave sensitive)
- OVOL1 (ovo like transcriptional repressor 1)
- PRKAR2B (protein kinase cAMP-dependent type II regulatory subunit beta)
- CFAP61 (cilia and flagella associated protein 61)
- AURKC (aurora kinase C)
- ELFN1 (extracellular leucine rich repeat and fibronectin type III domain containing 1)
- NFIX (nuclear factor I X)
- SDR42E2 (short chain dehydrogenase/reductase family 42E, member 2)
- SOSTDC1 (sclerostin domain containing 1)
- TTLL13 (tubulin tyrosine ligase like 13)
- RXYLT1 (ribitol xylosyltransferase 1)
- LRRN4 (leucine rich repeat neuronal 4)
- PNMA8C (PNMA family member 8C)
- FAM133A (family with sequence similarity 133 member A)
- TMEM204 (transmembrane protein 204)
- CALR3 (calreticulin 3)
- GPR156 (G protein-coupled receptor 156)
- PURA (purine rich element binding protein A)
- PPEF1 (protein phosphatase with EF-hand domain 1)
- SLC6A16 (solute carrier family 6 member 16)
- PLAA (phospholipase A2 activating protein)
- C13orf42 (chromosome 13 open reading frame 42)
- ANXA4 (annexin A4)
- NAP1L2 (nucleosome assembly protein 1 like 2)
- PCNX4 (pecanex 4)
- DYNLL2 (dynein light chain LC8-type 2)
- G0S2 (G0/G1 switch 2)
- TCIRG1 (T cell immune regulator 1, ATPase H+ transporting V0 subunit a3)
- CXCL17 (C-X-C motif chemokine ligand 17)
- PEX12 (peroxisomal biogenesis factor 12)
- PCDHB3 (protocadherin beta 3)
- FAM78A (family with sequence similarity 78 member A)
- GLRA1 (glycine receptor alpha 1)
- STAB2 (stabilin 2)
- LHCGR (luteinizing hormone/choriogonadotropin receptor)
- SYT15B (synaptotagmin 15B)
- APOBEC3B (apolipoprotein B mRNA editing enzyme catalytic subunit 3B)
- MED13L (mediator complex subunit 13L)
- CYB5R2 (cytochrome b5 reductase 2)
- HELLS (helicase, lymphoid specific)
- MOK (MOK protein kinase)
- SLC52A2 (solute carrier family 52 member 2)
- PRSS48 (serine protease 48)
- USP25 (ubiquitin specific peptidase 25)
- ATP5F1E (ATP synthase F1 subunit epsilon)
- OSGEPL1 (O-sialoglycoprotein endopeptidase like 1)
- NDUFA9 (NADH:ubiquinone oxidoreductase subunit A9)
- SIGIRR (single Ig and TIR domain containing)
- PLK3 (polo like kinase 3)
- CPTP (ceramide-1-phosphate transfer protein)
- FPR3 (formyl peptide receptor 3)
- AHNAK2 (AHNAK nucleoprotein 2)
- IFIH1 (interferon induced with helicase C domain 1)
- DIS3L (DIS3 like exosome 3'-5' exoribonuclease)
- PLCL2 (phospholipase C like 2)
- CYP51A1 (cytochrome P450 family 51 subfamily A member 1)
- TAF13 (TATA-box binding protein associated factor 13)
- POMT1 (protein O-mannosyltransferase 1)
- VPS35L (VPS35 endosomal protein sorting factor like)
- REEP4 (receptor accessory protein 4)
- SH3GL3 (SH3 domain containing GRB2 like 3, endophilin A3)
- NDUFB3 (NADH:ubiquinone oxidoreductase subunit B3)
- ALG13 (ALG13 UDP-N-acetylglucosaminyltransferase subunit)
- ATP5MG (ATP synthase membrane subunit g)
- NHLRC3 (NHL repeat containing 3)
- FLAD1 (flavin adenine dinucleotide synthetase 1)
- RHBDF1 (rhomboid 5 homolog 1)
- ACOT8 (acyl-CoA thioesterase 8)
- FZD4 (frizzled class receptor 4)
- GPR18 (G protein-coupled receptor 18)
- HSPA2 (heat shock protein family A (Hsp70) member 2)
- TMEM126B (transmembrane protein 126B)
- ZNF664 (zinc finger protein 664)
- DOCK2 (dedicator of cytokinesis 2)
- SMPD2 (sphingomyelin phosphodiesterase 2)
- DCDC1 (doublecortin domain containing 1)
- LMF1 (lipase maturation factor 1)
- SGCD (sarcoglycan delta)
- UIMC1 (ubiquitin interaction motif containing 1)
- NREP (neuronal regeneration related protein)
- HEATR4 (HEAT repeat containing 4)
- CAPN10 (calpain 10)
- TMEM245 (transmembrane protein 245)
- USP39 (ubiquitin specific peptidase 39)
- PHC3 (polyhomeotic homolog 3)
- RILPL1 (Rab interacting lysosomal protein like 1)
- NOB1 (NIN1 (RPN12) binding protein 1 homolog)
- ERLIN1 (ER lipid raft associated 1)
- EMID1 (EMI domain containing 1)
- VAMP1 (vesicle associated membrane protein 1)
- SNX25 (sorting nexin 25)
- PPP1R16A (protein phosphatase 1 regulatory subunit 16A)
- C3orf52 (chromosome 3 open reading frame 52)
- WFDC3 (WAP four-disulfide core domain 3)
- RB1CC1 (RB1 inducible coiled-coil 1)
- TERT (telomerase reverse transcriptase)
- HMOX2 (heme oxygenase 2)
- GTF2H3 (general transcription factor IIH subunit 3)
- SPDYE3 (speedy/RINGO cell cycle regulator family member E3)
- PROX1 (prospero homeobox 1)
- RIMOC1 (RAB7A interacting MON1-CCZ1 complex subunit 1)

Set: NECAB3
N-terminal EF-hand calcium binding protein 3. The protein encoded by this gene interacts with the amino-terminal domain of the neuron-specific X11-like protein (X11L), inhibits the association of X11L with amyloid precursor protein through a non-competitive mechanism, and abolishes the suppression of beta-amyloid production by X11L. This protein, together with X11L, may play an important role in the regulatory system of amyloid precursor protein metabolism and beta-amyloid generation. The protein is phosphorylated by NIMA-related expressed kinase 2, and localizes to the Golgi apparatus. Multiple transcript variants encoding different isoforms have been found for this gene. [provided by RefSeq, Jul 2008] (NCBI Entrez Gene Database, 63941)
